Screen: Cell-essential genes in HO-1-u-1
Species: Homo sapiens
Database: BioGRID ORCS
Description: Genes with a Scaled Bayesian Factor (BF) greater than 0 were identified as fitness genes (hits) for this cell line in this CRISPR screen. The modified BAGEL analysis computed gene-level BFs by the sgRNAs by averaging them instead of summing them. A 5% FDR threshold was used.
Cells: HO-1-u-1 (Oral Squamous Cell Carcinoma Cell Line)
Setup: Timecourse, 14 Days
Phenotype: cell proliferation
Library: Human CRISPR Library v.1.1 (CRISPRn, knockout, Cas9)
Format: Pool, negative selection
Genes scored: 17995
Analysis: BAGEL
Hit criterion: Score.1 (Bayes Factor) > 0.0
Study: Behan FM (2019), PMID 30971826

Hits (1571):
H2BC15, SNRPG, RPL34, IGBP1, NUP93, METTL16, RPL30, INTS11, PSMB4, NEDD8, UBL5, GABPA, MAGOH, CTDP1, PHB1, UPF2, DHX9, SLU7, PRELID1, COPB2, RRN3, MARS1, RPS20, EIF4E, RPS11,
EPRS1, RPL24, RPL7A, RSL24D1, PRPF38A, VCP, LSM7, PSMB3, SF3B6, VARS1, DNM2, YJU2, MED11, CCT3, POLR1F, MED6, RPS15A, H2BC3, NUTF2, KRTAP5-10, WEE1, UXT, RPL11, PSMA6, UBA52,
RPS23, GTPBP4, DDB1, SF3A3, RPS8, XAB2, CDC23, SF3B3, NSF, CPSF3, ATP2A2, PRKRA, LSM5, RPS19, POLR3A, WDR33, RPAP1, RHEB, TRAPPC8, EIF3CL, NRF1, UBTF, RBBP4, RPF2, RPL10A,
RPS3, RPS12, SAP30BP, RCC1, DAD1, ABCB7, PMPCB, MED14, H2BC7, GSPT1, FAU, FAM86B1, ERH, DHDDS, CSE1L, CDK1, CDC27, BIRC5, BCL2L2-PABPN1, ATP6V0C, ABCE1, YRDC, VPS28, THOC2, SRSF3,
SRP19, SPC24, SNRPF, SNRPE, SNRPD3, SMU1, PRELID3B, SF1, SARS1, RPS28, RPS21, RPS15, RPS14, RPL8, RPL5, RPL37A, RPL31, RPL23, RPL21, RPL18A, RPL15, RPL13, RPL12, RGPD6, RBX1,
RAN, PSMB6, PSMA3, PSMA2, PRPF19, PPWD1, POLR3B, POLR2K, POLR2B, POLR2A, POLD1, PLK1, PKMYT1, NUBP1, SNU13, NCBP2, CIAO3, MAK16, MAD2L1, LSM3, LSM2, KIF23, ISCU, SRP54, SMG6,
AURKB, RTF2, EFTUD2, SF3B4, NARS1, BANF1, RPS16, PAFAH1B1, ATP6V0D1, RPL32, RPL38, EEF1A1, TSLIG1, POP5, SBDS, PSMA7, TUBG1, NAA50, DDX49, NPIPA5, BRF2, RRM1, RPL36, HAUS1, YARS1,
RUVBL2, UBE2I, NSA2, MCM7, SSU72, SPC25, HMGCS1, CKAP5, BUB3, NSL1, U2AF1, DDX47, COPS5, INTS9, RBMX, FARSB, DTL, RPA3, SNUPN, PMF1, NVL, VPS25, TRIM37, NAPA, CHMP2A,
MCM3AP, DARS1, PUF60, MCM5, RPSA, RPP25L, EIF6, LYRM4, SNRPD1, CTCF, DBR1, SUPT5H, MIS12, RACGAP1, TRMT112, POLR2G, RPL26, SUPT16H, SNRNP200, EEF2, CDC7, PHB2, PSMD6, HINFP, KIF11,
MED31, ELL, SNRNP25, CCT8, ALG11, MAT2A, NIFK, ATP6V1B2, GINS1, NAA38, GPN2, RPL3, ARL2, RPP30, NUF2, NKAP, TONSL, ESPL1, ARIH1, CNOT3, CENPM, SLC4A7, AARS1, RAD51, SNW1,
HSPE1, NOP16, XRCC6, PPP1R7, RPLP1, PRPF31, RPS18, IARS1, SNRPA1, LONP1, RANGAP1, MFAP1, SF3B5, NOP56, PPIAL4G, CDT1, GTF2B, PCBP2, PMF1-BGLAP, DYNC1I2, CLP1, AQR, NAPG, NOL6, TUBA1B,
EIF3D, CRNKL1, PSMA1, PYROXD1, ATP6V1A, CDC5L, TSR2, TRAPPC3, PRPF8, SRSF7, DYNLRB1, GPKOW, ELOB, ISG20L2, DKC1, FBXO5, KIN, CCT6A, KAT8, RPA2, RPA1, PPP1R10, COPS2, RACK1, COPB1,
CENPK, GPN1, EIF2S3, GTF2E1, RBM14, YKT6, PSMG4, ANAPC10, LCE1E, SART3, RPS7, PSMB2, RSL1D1, UBE2M, COPG1, RINT1, SS18L2, MED20, MPHOSPH10, EIF3I, WDR75, CDC20, DHX15, CCNK, LARS1,
ORC6, ECD, CPSF2, CDC16, RCL1, SEC13, SACM1L, CIAO2B, HJURP, PLK4, EIF1, ZPR1, DDX56, H2BC9, GNL3, LSM4, POTEM, U2AF2, SNRNP27, UFD1, EXOSC6, MTREX, SRBD1, RPL27A, SKP1,
ALG1, DDX54, RRS1, PSMA4, PSMD11, NOP58, GINS2, MCM2, POLR2H, CENPA, POLR2C, SPOUT1, PRPF38B, PSMB5, PCID2, RPLP0, CENPC, RPP38, TUBGCP4, DUT, ZNHIT2, RNGTT, CAPZB, PSMC6, PGD,
KARS1, POLR2D, RRM2, TICRR, MED28, RMP64, HCFC1, EIF2B2, INTS4, TXNL4B, ERCC3, DTYMK, KRR1, UFC1, LAS1L, VPS4A, SNAPC4, MED4, SNRPB2, H2AC17, PSMA5, COPA, BCAS2, PHAX, POLA2,
TSR1, RPS5, RPL6, AAMP, PSMD12, EIF3A, GOSR2, CDC45, DIMT1, CHEK1, COPS4, RBM17, IER3IP1, IPO11, ZCCHC9, PPP1R11, PAM16, RRP1, GEMIN5, WDR82, YIPF5, TRNT1, TUT1, SDE2, WDR18,
CPSF6, POLR2E, RPL7, SNAP23, HARS1, TAF6, TRAPPC1, COPE, BUD23, TOPBP1, SEC61A1, RPL17, POLR2F, PAK1IP1, PCYT1A, ALG1L1P, POLD2, HNRNPK, EIF5A, ABT1, HSPD1, NAT10, ACTR10, CHAF1B, PPIL4,
RPL7L1, ACTR2, EIF3F, SNRNP70, SYMPK, CENPW, PRC1, PCBP1, EIF2B5, CENPN, CLSPN, TNPO3, EIF2B4, MDN1, UPF1, UBA1, PTPN23, ANAPC4, LUC7L3, CARS1, CIAO1, SNAPC1, YBX1, TCP1, SMC4,
PNO1, THOC1, ANAPC1, RPL19, PLRG1, TPR, DHX37, GTF2A2, DDX52, CENPI, RPL13A, NPM1, NUDT21, SEC61G, ZNF407, SUPT6H, RPS27A, NIP7, RMP24, TRAPPC2, ACTL6A, PWP2, CDC73, POLR3F, DDX20,
DNAJA3, OGT, RPL18, USPL1, HDAC3, SPCS3, PISD, RIOK1, PPAN, DDOST, SCFD1, UQCRQ, NUBP2, CDK11A, CSNK1A1, PFDN2, HNRNPL, CDC123, SNRPD2, TTC27, URI1, SOD2, TXNL4A, ATP6V1E1, DHX16,
POLR1B, DDX10, NUP88, POLR2I, IMP3, RUVBL1, RAD1, PSMD14, WARS1, PSMB1, RPL14, DDX18, EIF4A3, ARCN1, PSMC3, CCT2, RPS9, ATP1A1, UROD, RPS24, WDR70, GAK, LTO1, COPZ1, NOL10,
TBC1D3F, TAF1, TIMM13, NDE1, PCNA, ABCF1, WDR43, GINS4, RRP15, HAUS7, RFC4, NUP62, SLC35B1, DDX59, RARS1, COPS8, CLNS1A, PPIL2, QARS1, MEPCE, UBE2D3, COPS6, TERF1, TOP1, RPL35A,
PPP1CB, POLR2L, CDK9, KANSL2, SSRP1, CPSF1, CHCHD4, AFG2A, XRCC5, RPAP2, CIAPIN1, RFC5, TP53RK, HEATR1, CTR9, GGTLC2, RPS13, EIF3B, NUP160, NOP10, TOP3A, THOC7, ERVW-1, DNAAF10, WDR3,
EIF2S1, FARSA, FIP1L1, EIF1AD, GARS1, NCAPG2, EIF3C, THAP1, POLE2, TAF1A, PMPCA, NEDD1, TUBB4B, RPP14, PLGLB2, CWC22, ANKLE2, CDC42, PRPF4, NOC2L, PTP4A1, FCF1, CRCP, TIMM44, VCX2,
NOMO1, ARF4, DYNC1H1, EIF3J, CHAF1A, BNIP1, MCM6, BET1, USP37, HTATSF1, ZWINT, CCT7, DCTN3, RABGGTB, RIOK2, PSMB7, MCPH1, STX18, POLD3, RPL22, POLR3K, WDR77, GMPS, TIMM10, NDUFC2-KCTD14,
TBCB, POP1, PCF11, RPL4, H2BC4, DHX8, POLR1H, PPIL1, RPL36A, PPP1R8, CENPE, POLR1E, GMPPB, RPF1, PWP1, HAUS6, ATP6AP2, NUS1, ATP6V1D, TARS1, HAUS3, RPL27, TINF2, WDHD1, USP39,
GEMIN8, RBM25, GRPEL1, SNAPC3, USP5, HYPK, BCL2L1, ELP2, PPP1R12A, SDHC, LIN52, RAE1, ATP5MG, DDX41, INCENP, THOC6, GGPS1, EXOSC3, EIF2B3, PTTG1, SAE1, TTC1, SPDL1, EXOSC4, DDX5,
SMG5, CCNH, PSMD13, EXOSC2, NMD3, GEMIN4, ZBTB35, CUL3, PPA1, POP4, BUB1B, RNF113A, POLR1C, INTS2, MYC, GNL2, ISY1, CHMP3, AIFM1, PDCD11, H3C14, BCLAF1, TBCD, SDAD1, CINP,
MED30, POLR1A, RBBP6, THOC3, PRAMEF5, NUP133, SMC1A, POLR3C, HSCB, ELAC2, AATF, H2BC13, ATP6AP1, NCBP1, NPAT, OGDH, NXT1, RRP9, TOP2A, NHP2, UTP6, OIP5, HUWE1, TELO2, PSMG3,
RPS6, MASTL, TTK, TRAPPC5, POLA1, PPP2R1A, SRSF10, SASS6, VIRMA, CMPK1, SMG7, LSM6, UBB, KRTAP9-4, NOC4L, SNRNP40, H2BC11, TSG101, ELP5, MYBBP1A, SF3A2, UBE2L3, GTF2F1, CTNNBL1, MED18,
U2SURP, PGAM4, MYH9, ELOC, PRIM1, RNF20, ATP5F1D, UTP20, H2BC12, TUBGCP6, NHLRC2, NAE1, DNAJC17, CCDC59, ATR, GTF3C1, ERCC2, TUBA1C, UBA2, RBBP8, THG1L, H2AC14, AFG3L2, GUK1, RPL28,
CFAP298, KIF14, RFC3, PSMD3, PFDN6, MRPL45, CENPQ, BCCIP, ATP6V0E1, RNF103-CHMP3, KRTAP5-6, EIF4G2, KRTAP5-11, SCD, TUBGCP3, HAPSTR1, PDCD7, SSB, FDX2, RPP21, NRBP1, MAD2L2, POLR3E, MT1E, GMNN,
ATP6V1F, MCM3, OSGEP, MED22, TUBGCP5, DCTN5, RAP1B, ACTR6, UTP4, MED17, PRAC1, RPL35, NUP205, NLE1, TMA16, EXOSC7, HSPA8, SMC3, BUB1, MAX, SYF2, TARDBP, MTOR, SRP68, CDCA8,
EXOC3, RPL10, ORC1, PTPN20, ANAPC2, RPLP2, SRFBP1, SNAPC2, INO80, NRDE2, ZNF486, CDC37, POLE, PPP4C, H2AC6, NDUFAB1, SKIC8, CACTIN, DPAGT1, SPCS2, WDR12, BYSL, TIMM9, SNRPB, SNF8,
ZNF207, RPAP3, SKA1, DBF4, KCMF1, DDX27, CCDC174, MCRS1, ZNF236, PSMD1, TOMM40, LTV1, NOL9, RAB35, RPS2, UTP18, TUBGCP2, CCDC51, RPN1, MMS22L, BRF1, UBA3, SF3A1, DOHH, ALG13,
NAA20, UTP25, NOL12, ZNF143, SAP18, BRD4, ATP6V1C1, RASA4B, SRCAP, CSNK2B, SEM1, WDR36, RPL23A, TIPIN, CNOT7, TAF1C, GPN3, FXN, MED7, NAA10, SRP9, CEP295, HAUS5, DSN1, COX19,
TFIP11, PPP1R14B, WDR1, RNPS1, PPP2R3C, YJU2B, CFAP20, KRTAP4-11, ALYREF, PES1, EIF4A1, H2BC8, MED29, CEBPZ, DEFB103B, USP7, VHL, TOMM22, PHF5A, HUS1, ATP6V1H, TPX2, PRPF40A, RPS10, AHCTF1,
EDF1, COX7B, SOD1, SF3B2, ZBTB11, UBA5, ACLY, MED21, ZNG1C, SLC9B1, TANGO6, SFPQ, RRP7A, MTBP, CDC6, H3-4, HIKESHI, CDK7, RNPC3, CENPO, AURKA, GOLGA6A, ATXN10, INTS7, CWC25,
BOLA3, NUMA1, NOP14, ZRSR2, GTF3C2, AKIRIN2, BUD31, YAE1, ADAR, NUP107, LCE1A, CHMP6, RPE, PREB, VTA1, UTP14A, EIF3G, COXFA4, FSAF1, AFG2B, H2AC16, GTF2IRD2B, ZNF98, SLC7A6OS, SARS2,
ZNF830, THOC5, EIF3M, CCNL1, PSMD2, RAD17, CCT4, CHERP, GTF2H4, PDRG1, NAA15, NUP214, HNRNPM, SNRPC, PAF1, USP10, SLC25A3, PPP1R2, POLR2M, PSMD4, 729574, CSTF2, EIF5AL1, ANAPC5, PPIA,
DGCR8, DHX38, MIX23, SMARCE1, ZBTB17, GRWD1, ARMC7, KDM8, NDOR1, RAMAC, NFYB, THAP5, TNPO1, KNL1, RBM39, NCAPD2, EIF5, FAM32A, NOM1, FNTA, HNRNPF, BANP, SAMM50, TTI1, NDC80,
SF3B1, RFT1, EFR3A, TPRKB, WBP11, DIDO1, RAB3GAP1, DPH3, SKA2, SCYL1, EFL1, IFITM3, TRIAP1, NUP54, STRAP, NDUFB3, SNRNP35, METTL14, NCAPG, DCTN2, ACTR1A, DDX39B, RFC2, RBM19, CEP44,
KLF16, RABGGTA, EEF1B2, NOPCHAP1, TMX2, MRPS18C, LSG1, SRSF1, DUXA, RARS2, ALG14, CCT5, GTF2A1, TAF1B, RAD21, BRIX1, PRR13, GTF3A, TAF12, EIF2S2, VMA21, MED27, PSMC5, TOE1, GSTT2B,
ACTG1, PNN, ZNF404, CENPP, UBE2K, SPRTN, GBF1, CENPU, PSMD7, INTS8, ESS2, RBM8A, TCERG1, SYT15, H2AC12, GTF2H2C, NIT2, POP7, PRPF6, NFE2L3, ATP5MGL, INTS5, BMS1, GEMIN7, PPP1R35,
PFDN4, SEC63, ITPA, EAF1, CSTF1, GINS3, GON4L, FKBP1A, SBNO1, NUP155, HNRNPC, ARHGAP11A, MLST8, DDX23, DDX51, HMGCR, RBM28, NFYC, GFER, CENPL, PGK1, STXBP3, DAP, NUCLEOLIN, PRAMEF6,
UBAP1, DHPS, CSTF3, NCAPH2, ELP6, EXOSC8, LETM1, LAGE3, ING3, UBE2NL, IPCEF1, KRTAP9-6, ANKRD11, TTI2, H2BC18, ELP3, SPDYE1, CEP57, URB1, ALDOA, TCOF1, NUP98, CUL1, ZNG1A, XPO5,
MRPS14, ZNF431, EBNA1BP2, MAP1LC3B, CHMP1A, DNAJC19, CNOT2, ZNF335, ARPP19, RTTN, ADSS2, PNRC2, SRP72, RNMT, SMG1, SUGT1, PNPT1, ZC3H8, TRAPPC11, RAB18, DDX24, SDHD, PSG2, PSMC1, DMAP1,
COX10, TTF2, USP8, NOL7, CENPT, PSMG1, IDI1, POLR1D, ATP5F1A, VCY, MZT1, TRRAP, SART1, TTLL5, SHQ1, NOB1, CDIPT, URB2, FRG2C, SPRR2G, RPN2, CCNB1, SENP6, PSMC2, CAB39,
GRAP, POTEJ, RUNX2, ATL2, RBM48, PRPF18, ICE2, DHFR2, ISY1-RAB43, SLC39A7, SNX6, MRPS5, MED26, TGS1, UTP11, UTP23, IPO7, ATP6V0B, DNTTIP2, PABPN1, MFN2, RBBP5, PPIE, XRN2, ZC3H18,
DAP3, TAX1BP3, RAD9A, XRN1, ELP4, BUD13, UBE2V1, SRRT, FNBP4, FBXW11, UTP15, MIS18BP1, CCDC144A, YWHAE, POT1, RFC1, GFPT1, COX17, MYBL2, SRRM1, KCNJ9, IFNL2, RTCB, SHLD1, PFDN5,
EXOSC5, SMNDC1, ZNF492, TAF7, CCDC152, RABL2A, RWDD4, NPLOC4, HSPA5, PSMC4, ZRANB2, H2BC6, EXOC1, RPS4X, C12orf75, CHMP5, ITM2B, BOP1, TBCA, POMP, SNIP1, AP2M1, RNF168, CMC2, SSX3,
EIF3E, KRTAP5-1, PSMG2, LARP1B, GRB2, H2AJ, AKTIP, ORC4, ERI1, RBMXL1, ZNF69, ZNHIT6, VPS18, TMEM183A, DNAJC9, PDAP1, TM2D2, TRAPPC13, PPP4R2, POLR1G, TEX10, MCM4, DDX21, SLBP, TRMT5,
MBD3L3, LIMS4, CD52, GAR1, HNRNPD, ATP6V1G1, H2AC7, MOB4, CEP55, RBM22, KRT8, PLA2G10, PDPK1, CD3D, HGS, KRTAP21-1, BACC1, LENG8, ESF1, LSM11, VPS37A, IMP4, UBE2S, NCAPD3, FAM133A,
METAP1, UQCRFS1, PGGT1B, DHX36, ECT2, GOLT1B, ATP5PD, CMC1, WDR7, NCKAP5L, SFTA2, ETF1, INTS6, DENND10, TXN, ATP5PO, SPICE1, POM121C, DDX46, ZBED11, GEN1, GNL3L, CCAR1, WDR25, INTS1,
FAM133B, VBP1, HAUS2, ACTB, PRPF3, RPRD1B, AK6, SUCLA2, CXCL2, KRTAP5-5, BRAP, C2orf15, WBP1, IST1, SURF6, UBE2F, GPR160, CORT, ANAPC11, PAXBP1, TMA7, PSMD8, SSX2, TUBG2, IK,
ZNF320, ASCC3, RBMX2, SRPRB, ZC3H13, MRPL37, DSEL, TRPM7, HMGA1, NOP53, DHX33, POTEI, CDC40, PKM, PPP4R3A, CAND1, UQCRB, NOTCH2NLA, MED9, UCHL5, CDC26, CYP11A1, AP2S1, CTDNEP1, CNOT1,
HDDC2, PRCC, HMGB3, SETD1A, UQCRC2, RPGRIP1L, NUP85, ORC3, WAC, INTS3, MT1B, GPS1, GGTLC1, PYURF, MTPAP, HAUS8, PIGC, KRTAP19-6, WTAP, CRCT1, PAIP1, CLASRP, RGPD1, OPA1, NGDN,
GEMIN6, MYSM1, COX7C, GLMN, EMC7, CEP70, COX11, RGS13, TMED10, GTF2H1, SMC2, MED12, ERCC6L, EWSR1, VDAC1, TUBB, CCDC107, RANBP2, PTPN11, VPS52, STIL, SFSWAP, SREK1IP1, ILF3, EAPP,
MED10, H2AC25, MRPL47, GTF2F2, ATP1B3, RSRC2, DNAJA1, RPP40, MIS18A, ATRIP, DNLZ, APIP, NDUFAF2, TUFM, HIBCH, TMEM41B, STAMBP, CLPB, USP30, DNM1L, COA5, SUGP1, BCS1L, MYL12A, SRP14,
LCE1F, BTAF1, NRDC, CEP290, NOL8, POTEG, ASCC1, TFDP1, KIF4A, AKR1B15, SVBP, ZNF285, REV3L, GOT2, UBXN4, CXorf58, ATP5PF, CAD, CCND1, COX6B1, COPS3, KRAS, MT2A, WDR5, RTRAF,
MRPL46, KANSL1, DNAJC11, SIGLEC11, RRAGA, FDXR, DOCK6, RNASEK, ANKRD49, NUFIP1, XPO1, BMF, CHMP4B, MRPS34, MRPS21, MCM10, ARSK, KRTAP5-8, H2AC15, TOR1AIP2, CROCC, ATL1, ELP1, ATP5F1C, CFL1,
LIMS3, ZNF705D, MRPL41, RPS19BP1, CRLF3, NCOR1, CCDC137, SLC25A5, DMRTB1, PDCL2, CKAP2, ADSL, ARAP1, RGPD2, HIGD2A, SSX5, PRKAG1, MRPL35, RHBDF2, PPP3CB, PIN4
